Organism: Homo sapiens
Source: Enrichr library RNAseq Automatic GEO Signatures Human
Set type: genes differentially expressed between conditions of a GEO RNA-seq study

Up-regulated or higher (250):
A1CF ABCA1 ABHD2 ACSL1 ADM ADRM1 AEN AFG3L2 AFMID AFP AHSG ALCAM ALDH18A1 ALG9 AMT ANAPC15 ANKRD11 ANKRD26 AP1M2 APOA2 ARFIP2 ARHGAP1 ARRDC3 ASGR1 ATRX
B3GALNT2 BCAR3 BCAT1 BCL2L12 BEX2 BID BIVM C1orf174 C1orf74 C4B_2 CCDC150 CCDC68 CDK10 CEP83 CFH CGREF1 CHAC1 CHORDC1 CHST11 CIBAR1 CKAP5 CLPTM1 CMTM3 CNKSR2 CNNM2
CNTNAP4 COL5A2 COPS5 CPN2 CRACD CREB3L2 CRTC3 CTNND2 CYP4F3 DAP DCDC1 DDA1 DEAF1 DET1 DGKZ DHCR24 DNAJC2 DPH2 DPP7 DUS1L DUSP16 DYNLRB1 EFR3A EI24 EIF1AX
EIF2AK3 EIF3E ELOVL5 EMSY ENPEP EPHA5 EVI5L FAT4 FBN2 FCSK FERMT1 FGA FMN1 FN1 FOXRED2 FTCD FTO GAD1 GALK2 GALNT16 GHR GINS3 GLUD2 GNPNAT1 GORASP1
GPS2 HIP1R HNRNPAB HP HPR HPS4 HSD17B10 HSD17B12 HSF1 ID3 INTS13 INTS8 IQGAP2 KCNJ3 KHK KLHDC3 KTN1 KYNU LIN7A LPIN2 LYN MAF1 MAGED2 MAP2K7 MAP7D3
MAST3 MBIP MDM2 MED19 METTL1 METTL5 METTL8 MIA3 MIGA2 MRPL3 MRPL42 MRPS30 MST1 MTDH MTFR1 NCOA2 NECTIN1 NF2 NIPAL2 NOSIP NTS OLFM3 OXSM P3H3 PA2G4
PAQR9 PCDH7 PDP2 PHETA1 PIK3R2 PIP5K1C PKD1P6 PKHD1L1 PLCXD1 PLPPR2 PMM2 PMS1 PNMA3 POLR3D PRIM1 PSKH1 PSMG1 PTDSS1 PTOV1 PTPN23 PTPRU RAD18 RAD50 RAI14 RAP1GAP2
RECQL4 RERE REXO1 RIN3 ROBO1 ROBO2 RP11-611O2.3 RPUSD1 SCAF1 SEC13 SEC23B SEC24D SERPINA11 SERPIND1 SERPINI1 SET SETD1A SGSH SH3GL1 SLC12A8 SLC25A32 SLC38A1 SLC39A8 SLC43A1 SLC9B2
SMIM26 SNRNP27 SNTB1 SNX15 SPP1 SRPRA SS18 STT3A SUPT5H TAF1C TASOR2 TATDN2 TBC1D17 TBC1D4 TBX18 TCEA3 TENM2 TEX15 THAP4 THSD7A TICRR TMED2 TMED4 TMEM176B TMEM25
TMEM33 TMEM64 TMEM68 TMEM70 TMEM79 TOLLIP TOMM70 TRMT2A TRPM6 UAP1 UCKL1 UGT2A3 USF2 USO1 USP10 USP40 UTP4 VAV2 VRK2 YES1 ZC3H15 ZFR ZNF280B ZNF559 ZNF639

Down-regulated or lower (250):
LBP, GCNT1, TMEM141, SCUBE1, PATJ, PI3, SLC39A4, AGBL3, NUB1, KCNK5, OBSL1, DHX33, LYPD6, RBP1, GPX2, SHH, GP2, PECAM1, TMEM92, C1orf116, PRIMA1, PPP1R14A, GSN, PHF19, LAMC2,
YOD1, FOXD2, PGBD5, LIPH, S100A9, SPINT1, NFYA, APBB2, TGFB1, GTF2IP4, SBK1, DYSF, SPOPL, FGF11, EFNB3, ZNF395, HAVCR1, KRT19, KIAA0319L, SCUBE3, MCUR1, ARID1A, PRKAR2B, KIF1C, KCNAB2,
GOLM1, KSR1, C4BPB, INAVA, TFF2, TLX2, AMY2B, CKAP4, PFKFB3, PBXIP1, CNTNAP2, NOTCH3, LPGAT1, SMAD6, FGF19, SPAG5, CRIP1, FSTL1, SYT17, LTB, DCP2, LTBP4, CA4, OPN3, MYOF,
GMNN, IFFO2, IGFBP5, GPSM1, FGFR2, SIRT5, PFN1, SCGN, CLIC5, MTTP, SLC25A44, PIGZ, ALOX15, ANXA4, KIFC1, H1-10, F2RL1, ARG2, TUBB4B, RNF24, STX3, MMP15, ARL6IP6, NLGN2, EPB41L1,
MATN2, JUP, AL513122.2, SLC37A1, ANGPTL2, FMOD, MFGE8, CGN, IKZF5, S100A11, MAN2B2, COL14A1, DAG1, HAMP, ARHGAP45, ISX, MELTF, TOP2A, LAMA5, TUBB3, C6orf62, CBX2, DCHS1, CDS1, HOOK1,
AHNAK, PRR15L, SLC2A9, TMEM117, SPSB4, SUSD1, SRGAP1, TTYH3, TTYH1, TMEM181, CASP9, ZNF114, DNAJB5, TDP2, ADD3, ZNF117, TENT5A, CRLF1, ARNT2, INSR, IL6R, GCNT2, FZD7, RBMS1, LRRC61,
SYTL5, TMPRSS2, HSD3B1, USH1C, FBXO2, WWC3, PPP1R14C, PALM3, PLXND1, GGT5, TMEM59L, C14orf132, FBLN1, COL9A3, WFIKKN1, IMPA2, NYNRIN, PAQR5, PTCH1, ACVRL1, CDKN1A, LBH, MAP1B, TIMP2, HIP1,
EXT2, MRC2, CHST3, LSR, LYPD6B, SLCO2A1, TCFL5, FYN, MANSC1, CALM1, GAS7, C1orf115, AEBP1, MYH4, WNK4, CLDN7, TNFRSF11A, EFEMP1, CLCN4, TMCC3, SVIL, CPXM1, SH3TC1, SUSD3, NCAPD2,
PRSS3, ADCY6, CADM4, NDRG1, CDC42EP5, LRP10, SCCPDH, PTGIS, HSD17B2, DDIT4, SUSD2, RAB17, CASTOR3P, CLRN3, BCAM, CLDN12, COTL1, CPE, PSMD3, PADI2, TMEM45B, ANKRD9, TSPAN18, FUT3, RALGPS1,
SLC44A3-AS1, FOXA1, SLC7A2, BLTP2, H1-0, MGST3, LHX1, LEFTY1, NMNAT2, DAB2IP, HNRNPA0, SDC4, NPTX2, INSIG2, AMD1, CPA4, ITGA3, AFAP1, SLC7A7, NDFIP2, GALNT10, SRSF12, CPA2, ADCY5, SERPING1

Gene set: Targeted Purine Effective Suppressing GSE145988 1
Study: GSE145988
